# Hmgn1 KO mouse GSE44356 sample 433

Organism: Mus musculus
Source: Enrichr library Gene Perturbations from GEO
Set type: genes differentially expressed after knockdown, knockout, mutation or overexpression of the named gene
Resource: http://www.ncbi.nlm.nih.gov/geo/

Up-regulated or higher (229):
Ttpa, Cyp4a14, Cyp2d9, Cpt1a, Abcc2, Tob1, Pik3cd, P4hb, Aass, Syvn1, Aox3, Rheb, Ugt3a2, Mup10, Ddx17, Chgb, Lpl, Srsf6, Serpina7, Rnf125, Dnase2a, Abca8a, Tmbim6, LOC100048884, A1cf,
Mgst1, Pigr, Serpinc1, Cps1, Aldh6a1, Smad7, Atp5mc3, Hsd3b1, Ambp, Plg, Serpina1b, Apoa5, Cela1, Eif4g2, E430024C06RIK, Mdh1, Cmtm6, Rpl38, Dek, Cpeb4, G0s2, Fabp4, Pgrmc1, Sds, Rps28,
Sult1d1, Cd164, Id3, Rps3a1, Ugt2b36, Trp53inp2, Rpl27a, Tdo2, Cox17, Abcb11, Ang, Hectd2os, Cyp2c50, Cyp2c70, Cyp2a12, Rps14, C9, Cyp3a25, Hsd17b6, Phyh, Hibadh, Elovl2, Cyb5a, Chuk, Serpina3k,
Elovl3, Cfh, Ugt2b35, Hsd11b1, Gm3579, Bcl6, Apoc1, Oaz1, Dbi, Apoa1, Rdh7, Rps27a, Hnf4a, Gclc, Rapgef4, Hsp90b1, Lrrc58, Ndfip1, Scp2, Iscu, Herpud1, Adipoq, Slc22a30, Klkb1, Mug3-ps,
Eif4a2, Mt1, Slc38a3, Tat, Sult2a8, Slc7a2, Hamp, Higd1c, Hpx, Ndufs2, Nrn1, Slc33a1, Cfd, Apof, Hsd3b5, Cyp2c54, Pon1, Ugt2b1, Tpt1, Rida, Cnbp, AI195470, Apoc4, Shld2, Gstp1,
Slco1a1, Cyp2c37, Mir22hg, Fga, C1rb, Nudt7, Pck1, Casd1, Sdc4, Zbtb20, Steap4, Mug1, C1ra, Insig2, Cyp2f2, Slc27a2, Chchd10, Mlxipl, Cyp2d10, Keg1, Sh3bgrl, 3930401B19Rik, Cp, Ero1a, Uox,
Mup3, Cyp4a10, Selenbp1, B2m, Cat, Rpl22l1, Mt2, Lamp2, Tlcd4, Star, A130040M12Rik, Nr0b2, Egr1, Malat1, C8a, Ddx5, Fetub, Cnih1, Ugt2b5, Azgp1, Dpyd, Selenop, Otc, Serpinf2, Angptl8,
Igfbp1, Id1, Cyp7b1, H2bc4, Cdh1, Cyp4v3, Retreg1, Hao1, Cyp3a13, Cyp2c68, Pzp2, Agxt, Prdx1, Mbl1, H2-Q10, Serpina1a, Ces3b, Cyp1a2, Cox5a, Trf, Tab2, Lamp1, Cpeb2, Ahsg, Fgg,
Gm12191, Osgin1, H2bc13, Ldha, Hadhb, Iigp1, Ddx3x, Gm13363, Zfand6, Fgb, Paics, Uqcrfs1, Igfbp2, Acat1, Srsf5, LOC630855, Egfr, Cyp4a12a, Gabarapl1, Id2, Rela, Itih2, Mup5, Eef1b2, Rpl17-ps9,
H6pd, Akr1b7, Hacd2, Erdr1x

Down-regulated or lower (371):
Dhcr24, Septin9, Mat1a, Atp5f1d, Snrpe, Ndufs5, Slc2a2, Eif3f, Tmem126a, Errfi1, Aldh1a7, Mpc1, Ndufa6, Itih4, Slc47a1, Iqgap2, Pex7, Rplp2, Rpl4, Dnaja1, Serf2, Cox5b, Lect2, Hbb-b1, H2-L,
Zfyve21, Cyp3a11, Neat1, Ttc36, C8g, Reep6, Clec4f, S100a10, Selenok, Lpin1, Gm8225, Abhd14b, Ndufa7, Atp5f1e, Aox1, Psme1, Retsat, Ubc, Ndufc1, Rpl11, Ethe1, Rps3, Hgd, Blvrb, Nme2,
Fdps, Hspa1b, Rnf125, Hsd3b3, Acad11, Nudt4, Rps7, Rbp4, Alad, Gpx4, Lgals1, Cyp7a1, Slc37a4, Arrdc3, Hrg, Rpl31-ps12, Cyc1, Rpl8, Ndufs7, Adh5, Bhmt2, Gm16374, Sardh, Mrps24, Asl,
Tma7, Tm7sf2, Gm4076, Aldh3a2, Ppib, Ca3, Msmo1, Sc5d, Clu, Rpl17-ps10, Tpi1, Ugt2a3, Bckdhb, Urod, Eif5a, Manf, Clec2d, Oaz1-ps, BC094435, Gm10335, Glrx5, Haao, Rgn, Dgat2, Pomp,
Rpl22, Rps6-ps4, Rps11, Spcs1, Fabp5, Tkt, Gsta4, Rpl41, C3, Acot13, Rplp0, Fmo1, Lyz1, Serping1, Akr1c13, Rps19, Pemt, Hsp90ab1, Pxdc1, Psmb6, Rsrp1, Park7, Tmsb4x, Sord, Amy1,
Ndufv3, Rps18-ps6, Ebp, Enpep, Angptl3, Krt18, Gm5805, Rpl9, Sucnr1, Ech1, Cyp8b1, Ifitm3, Ufc1, Cct6a, Ndufb10, Creg1, Pdcd4, Cyp2d26, Gjb2, Hba-a2, Pebp1, Tst, Tmem254, LOC100044627, Gm6788,
Psmb7, Csad, Gapdh, Cfi, Hspa8, Stard10, Erg28, Sar1b, Vsig4, Rps10, Fau, Rdh11, Cyp2a5, Rgs16, Aldob, Gpam, Cyp2c29, Rps8, Ftl1, Depp1, Tsc22d3, Rpl26, Ndufa9, Atp5pf, C1qa,
Gm13430, Swi5, Tcim, Dhcr7, Ndufv1, Bud31, Nnmt, Cd1d1, Acadm, Dhrs3, C1qbp, Higd2a, Gm3150, Naca, Serpina1c, Krt8, Fah, Tmem205, Gm14419, Cth, Acaa1b, Rps16-ps2, Hhex, Acss2, Ces1c,
Hexa, Phldb2, Lactb2, Bbox1, Tmt1b, Fam25a, Alas1, Apoa4, Chchd1, Gchfr, Cox4i1, Agpat2, Rpl35, Cd81, Me1, Cox6a1, Gsta3, Gm12508, Apon, Pltp, AW112010, Abcd3, Atp5f1b, Tsc22d1, Fitm1,
Timm13, Khk, Slc27a5, Csnk2b, Dcxr, H1f2, Echdc1, Gm12481, Rbbp7, LOC100503055, Tfr2, Adi1, Calr, Txn1, Ttr, Atp5me, Nsfl1c, Ddt, Ppp1ca, Rpl32, Rps24, Xlr4c, Sqle, Acsl5, Prodh2,
Rps23, Ppia, Adh4, Rnf149, Rnh1, Rps21, Eci1, Atp5mc1, Rps17, Rps27rt, Hsd17b10, Rpl19, Hpn, Acly, Impdh2, Aldh1a1, Hmgcs1, Rpl6, Acsm5, Rps2, Ndufa10, Rps18, Csf1r, Rpl39-ps1, Smoc1,
Rpl37rt, Wfdc17, Ndufb9, Rpl28, Cdo1, Ptpmt1, Thrsp, Rps4x, Wfdc21, Prdx6, Tfpi2, Slc25a13, Akr1c20, Upb1, Gm10709, Cd302, Aqp8, Pbld2, Dcn, Cyb5r3, Akr1c19, Snap47, Mst1, Rpl15, Slc10a1,
Mup7, Hspa5, Ass1, Tmem97, Fth1, Akr7a5, Fam47e, Srebf1, Rpl10a, Ndufa8, Aldh1l1, Lgals9, Lcat, Fbp1, Cox7a2l, Prodh, Rpl36, Sec61g, Rnase4, Hagh, Akr1c14, Ephx1, C4bp, Fasn, Creld2,
Clptm1l, Mrpl12, Uba52, Cd5l, Hsp90aa1, Rps12, Mrps16, Galk1, Gm10268, Rpl3, Hmgcs2, Mdh2, Ptma, Ifitm2, C4b, Pygl, Idi1, Eno1b, Msrb1, Insig1, Rps15, Tmem14c, Ctsh, Ces2c, Ephx2,
Cyb5b, Gpx1, Clk1, Rpl36al, Rpl36a, Grpel1, Pnpo, Gnmt, 1200015M12Rik, Apcs, Hsd17b12, Ppp1r3b, Pgd, Fdft1, Uqcr11, Lap3, GM3601, Psma7, Psen2, Serpina4-ps1, Hpd

Study: GSE44356
